# Genes Up-Regulated In Genes Changed In HDACi 4B Treated Vs Untreated Healthy Donor Blood Cells GSE30933

Organism: Homo sapiens
Source: Enrichr library HDSigDB Human 2021
Set type: gene signatures collected for Huntington's disease research
Resource: https://www.hdinhd.org/

Genes (810):
CHD9 GLS2 KIR2DL4 PHF20 COLQ TMEM243 CCDC66 HCFC1R1 H4C16 CTIF IL1A GPRASP2 H2BC5 H4C14 SLC35A1 CLDN7 ARID3B NT5M CRYGS UPK1A ANKRD55 SEL1L3 TBC1D31 ENO2 RNASE2
EFNA1 NME4 TMUB1 ADAMTSL5 DHRS13 REEP5 KIR3DP1 HDDC3 HPCAL4 PPP1R13B PPP1R16B KIR2DS3 BNIPL ARAP3 BEGAIN PRR7 ADGRA2 GRAMD2B AP4B1 MYO1D ZNF217 CLDN12 TSPAN2 CLEC5A KIR2DS4
SPRY1 L3MBTL3 CBX2 GSE1 LPIN1 FLYWCH1 CELA1 GPR18 SPARC CEP95 TMEM14A SAMD14 FOXO1 CDK6 P3H4 TIPARP GPX3 ARG2 SPSB1 DENND2C PFKM DBNDD1 MPZL1 TBC1D15 ANK3
B4GALNT4 SCNN1A SGCE FGFRL1 SIRT4 PPP4R4 EFEMP2 CCND2 SPATA13 MICA CPT1B SLC35D4 POU4F1 RAB11FIP5 TSPAN9 MIB2 JARID2 BCORL1 RNF24 TIMD4 SP140L CNTNAP1 ANG OVGP1 AK3
H4C3 ADPRM BRICD5 CDC42EP5 H4C5 NKD2 FAM117B LAPTM4B NMB VPS9D1 HDAC7 PLCG1 RFC4 MEX3B CMTM8 ITM2C TUBB2B BRMS1L KLRG1 CXCR6 DUSP4 POU2F1 PCSK5 H4C6 SLC2A3
SVIL F5 ARMCX5-GPRASP2 CAMK2N1 CLIP3 WDR59 H2AZ1 HES6 PGBD1 DDAH2 MAP4K2 MAP3K7CL SLFN11 TNFRSF10C GDPD3 KIR3DL3 TUBB3 HOXB7 DEPP1 TSHZ3 MORC4 TUFT1 FSD1 EIF4A2 CDC42EP4
TNFRSF10B FAM216A PTK2 DNAJB2 H4C11 SPINK2 KIR2DL1 CD70 FYCO1 NCR3 ZHX3 DHRS1 GMCL2 RFX7 CXADR ACTA2 CEP70 AXIN2 TECR H4C1 ICAM2 RBM33 LAYN CEP68 DNAJC12
H4C9 LEF1 LYPD3 IER3 RNASE4 RIMKLB H4C12 ATP23 PGBD2 MST1 RNF144A NTNG2 CAPRIN2 CHST7 METRN FBXO2 CLHC1 IL16 CBR3 MTMR11 SKAP1 GPC2 PPP1R35 SP140 RRAS
CYFIP2 SPON1 GTF2B CAPN5 CSNK1E TMEM145 RAPGEF6 RNFT2 CDC50B MAST4 H1-2 REM2 MESP1 ALDOC CRBN RYBP HAPLN4 ZMYM2 ANKDD1A NCKAP1 ATP6V0E2 YPEL1 NUDT11 CPT1C FHOD1
FZD3 FADS3 ICOS CRIP1 LZTS3 ELAPOR1 KIR2DL5B HABP4 GYPC PLXDC1 DLK2 ZDHHC19 SELENOM FXYD1 IRF6 SNRK H4C4 BCL6 RPL37 SV2A RELL2 ERRFI1 FGF9 ZNF541 ENTPD4
HOOK2 SLC29A2 SHISA2 ANGPTL6 RFTN1 ABCB1 B4GALT4 SUSD3 UBTD1 TMEM9 FBLN5 IL18RAP SEMA4F GSTM3 GDPD5 FAAP20 GRPEL2 ZNF329 GABBR1 KRT73 FBXO32 SMARCD3 MAMLD1 TSPYL2 MAPRE3
NPAS1 PATJ ZNF212 FLOT1 CD5 TCFL5 ADARB1 TMEM52B GLIPR2 COL6A3 CNN3 PLAC8 INPP4B RAB3C KIR2DS1 NIPAL3 PMCHL2 NOD2 FHL3 ICAM4 DBN1 RING1 ATP1B2 NLRP12 SYTL2
LTBP4 DHDH AMZ2 PAQR8 LTB4R KLF12 PTTG2 FHL1 DCHS1 SCARF2 DDIT4 PCGF2 DIXDC1 SUCNR1 PLEKHA8P1 ZFP2 SNRPN BET1L NOSIP RAI1 GIPC1 ANXA1 TTC3 SLAMF6 MST1L
CNFN TEAD2 PRKCQ SS18L1 ABLIM2 CAMTA1 TCEA3 XPNPEP2 PPP1R13L BTG2 MTARC1 ZNF444 ZSCAN18 H1-10 SLC22A17 TLCD3B CYP2R1 SPEG REXO2 DLL1 SLC29A1 KISS1R ARMCX2 NCAPD2 SIT1
ATP6V1E2 CYP1B1 GCAT HIP1R FRMD6 ID2 ZNF250 YPEL4 TTC21A ZNF22 TNNT1 CCDC112 ADRB2 KIFC2 PRRT2 ARHGAP32 TNFSF4 ADCY4 ZDHHC9 IL11RA SLC43A1 CDK2 RALA ABLIM1 SEPTIN6
KLHDC1 SH2D1A ROBO3 STRBP LRRC20 SLC44A1 ZNF692 PRG2 CD1D ZDHHC11 ITK ZNF607 RBMS2 SAMD1 CPEB3 PRG4 ITGB1BP2 ACTRT3 ZNF526 SMAGP TSPAN7 CLEC12A CDKN2C FXYD2 S1PR1
TUBB4A PRRT3 KAT6A ZNF775 SLC17A7 PROS1 PPIL3 H4C2 ANKZF1 STMN3 ZNF143 CAPN12 NMRK1 HECW2 TMIE GMCL1 GAMT ARHGEF10 SLC2A14 STRADA ACP6 MFGE8 BAG3 CALY NRTN
GZMA TEX14 KIR3DS1 ISYNA1 CARD10 MPZL2 JSRP1 GARRE1 CD96 DLL3 HBG1 FOXD2 BSPRY KIF1A NECTIN3 FAM181B MMRN1 STAG3 PELI2 SYTL3 MAOA RWDD2A RPP25 KIR2DS2 STAT4
TBC1D20 SEPTIN4 SYNGR1 CYP2U1 GPRIN3 KIR2DL5A SIRPB1 MYL6B TSEN54 APBB3 ADAMTS4 ECRG4 TSHZ2 PRDM8 ADAMTS6 ELOVL4 CST6 RGS2 SLC16A11 SNX1 PRXL2A STX1A MTURN GPAT3 PGAP3
EPHB6 DYRK3 H4C15 RUNDC3A XPC FERMT2 ACACB YTHDC1 RNF167 GALR2 CCNB1IP1 GAL3ST4 UBALD2 SLC26A6 POMGNT2 SERPINI1 SNURF ASPRV1 GNA11 CUBN H4C13 CLK1 ADGRL1 TUBG2 FYN
IER5 PHLDB1 F2RL1 PLAAT3 ANO8 STING1 PGM2L1 KIR3DL1 MAN2A2 MYH10 ATP2B4 P3H3 SMAD3 GLS FBXL15 SLC22A23 NRSN2 ASAP3 ERBB3 ENPP4 MARCKSL1 F12 PPFIA3 DOCK3 RAB3IP
COQ10A SMC1A PILRB NLGN2 SYT11 ZRANB1 SOX8 AMOT LPAR6 H3-5 CR2 PIAS3 HSD17B8 PTH2 GRIN3B FAM8A1 EPHA1 SLC25A23 TAFA1 CTNNAL1 VIPR1 MRPL43 TRIM46 FDXR PODXL2
OTUD5 RARA ZNF821 TCEA2 CRIP2 CDC7 AKAP8L SLFN13 ILDR1 REC8 KIR2DS5 TJP3 IL18R1 CLIC6 TMEM169 POLD4 ZBTB21 PRKAA1 CXXC5 CSRNP1 PYGO2 MAD2L2 NUDT10 PCNX2 CAMLG
FOXC1 TPST1 TENT5C MT3 COL18A1 GFI1 OCEL1 QPCT TRIM9 PWWP3A YPEL2 SLC16A10 RCOR3 CUTC MLLT11 RAPGEF3 SAPCD2 CARD19 KIR3DL2 RECK PASK PDE5A ZDHHC11B HBG2 NRM
PMCHL1 TOB1 RASSF7 FXYD7 COL9A2 ECHDC2 TBL1Y MRGBP PACSIN3 LY9 STPG1 LAMA5 FAM184A LRRC56 TNFRSF10A PTTG3P RNASE3 MRPS21 PUS3 WDR54 PCSK1N HNRNPDL FBXL16 HBE1 RTN2
FAM241B CDCA7L JAG2 LRATD2 MICB VCL CKLF TMEM59L ELAPOR2 ABCG1 TTC39C TRNP1 CORO6 TNFSF10 MYOM2 PLCL2 APBA2 ITGA3 BICDL1 RAB24 ANKMY2 ATL1 CGN KIAA0040 RADX
NFE2 FANCE DOCK9 TNK2 CBX7 NTN5 PMCH LRIG1 SLC4A8 MXRA7 TMEM106C GPR171 PNMA2 DGKD PFN2 SOX12 PLXNB1 PLEKHB1 CCNA1 FOXA3 NDFIP2 MYO1C ZFP36 FOXO4 CYP1A1
TPTEP2-CSNK1E CENATAC CLYBL CNPY4 RABAC1 RASAL1 TMEM44 CITED4 ST8SIA1 H3-3A SCAMP5 RPS6KA5 RFX2 MAPK3 MAPK8IP3 CACNA1F THEM6 LRG1 TM7SF2 TRIB2 KLHL3 ABHD8 NABP1 SNAI3 ITGB7
PHF13 MYO1G DUSP14 VWA5A NPHP3 PFKP GNG8 WNT10B NRGN STARD10 TRIP10 ABCA3 KIR2DL3 NRBP2 FGF11 ZNF580 TRIM69 PTTG1 ASNS EEF1A2 CYP4F22 ABCA7 TMEM45B RALGPS1 RASA3
HOXC4 BAIAP2L1 CAVIN1 GSPT2 TBL1X LGALS4 PTCH1 NT5DC2 MYOM1 DOK4 RAI2 RIMS3 PLEKHA5 SF1 REXO5 PLEKHH2 SERPINE2 RHOC TMCC2 EVL PKN3 MYADM LMBR1L BEX3 CCDC14
CDS1 SUSD4 GCHFR CTLA4 PRUNE1 TRPC1 STK17B FEZ1 LRRC1 RUNDC3B ZFP90 POLR3GL CYP2J2 CKB EXTL2 VAMP1 HSD17B6 GOLGA7B SLC25A37 AHDC1 TRIM7 UBQLNL PDZD4 ODAD3 SARM1
ZNF346 WNT1 KIR2DP1 RNF157 SALL2 TRAPPC2 HSPA2 SIRPG KIR2DL2 SH3BGRL2 ANXA2R SEC62 EFHD1 DNHD1 ERP27 ATG16L2 GNL1 TNFRSF10D GATAD2B AP3M2 PFKFB4 SEMA4D SEPTIN3 N4BP2L2 ZNF518B
SLC25A29 TMEM71 OLR1 RGS16 PLEKHA8 RBM17 TSPAN5 WDR33 H4C8 ZNF219

Study: GSE30933
